Organism: Homo sapiens
Source: CM4AI KOLF21J CRISPRi Gene Perturbation Atlas, Harmonizome

Up-regulated genes (242):
NAT16, OR52N2, ZNF275, PTGER1, IL4R, CAMK2B, ZPLD1, PNMA6E, TREML1, GBA3, LOX, UBFD1, OTUD6A, BSND, CCDC112, PRPSAP2, CLEC18A, SCGB3A1, ZNF366, KIF20B, ESPNL, TREX2, GRIA2, LGALS7B, GJA5,
MYZAP, LRRC26, PTGIR, SPDYA, PPP3R1, H3C13, DLK1, DRC1, SCRT2, PLVAP, FGF10, OR2B6, IL18R1, HCRTR1, TECPR1, SPATA31A1, KNG1, PINK1, SESN3, OR51I2, MAJIN, NANOGNB, KRI1, ACSBG2, HNF4A,
TMEM255B, CEBPE, SLC5A7, CRYBA1, SP7, NRL, ISL1, VPS33A, CLIP4, USP50, TSC1, MYL10, C17orf113, ALPG, AMHR2, IRX1, NPAS4, HYAL1, MAMLD1, SLC28A3, ZNF813, ACKR2, OR2I1, CXCR6, MLLT3,
FOXS1, ZNF239, ASB11, PRSS36, TAS2R5, ACSM1, GPR85, BIK, KLHL35, SLC35D3, NRG4, TRIM7, OR2AG1, TSLP, AANAT, NR4A3, CKAP2, MSRB1, CRYGB, KRTAP4-1, DRD2, C9orf57, WIPF2, RGS4, GPR143,
FOXN1, ROM1, ALAS2, CAPN9, MGAM, TAF9B, KLK15, SUN3, CDK5R2, DCP2, NUPR1, CFAP74, IDI2, TEFM, TYMS, FAM153A, CBLN3, SLPI, C22orf42, KLK12, MAP1LC3C, OR5P3, DMRTC1, PTPRH, GOLGA6L4,
LILRA6, FAM9C, GALNT9, CXCR4, UNC45A, NALF1, IER5L, DNAH12, HOGA1, SLAMF6, LVRN, TRAPPC2L, SYCP2, KRT86, HCRTR2, KCNN4, ZZZ3, SMIM17, CCNI2, TGM1, DBN1, RNF148, ADORA1, ZIM2, OR2A25,
CFAP45, TUBA3D, CD302, DBX2, DCTN1, H2AC20, VWA3A, UBA7, LOC124903233, STRIT1, PATE4, P2RY10, CATSPERZ, P2RY8, CLEC9A, SERPINA11, SLC22A10, DYSF, STYXL2, NTRK2, OR52H1, SYTL4, FOSB, FBL, BMP10,
CPAP, TMEM235, ADGRB2, PTK2B, OR6B1, LENG8, EID2, TMEM275, SLC10A5, LY6K, GPBAR1, MT1F, SLC6A1, SLC7A9, CYP2F1, NUDT17, SACS, ZHX3, LRRC73, TSPAN16, ACER1, SETX, TECRL, SLC16A7, UCK1,
OR4N2, C1QTNF8, PPP1R3G, SLC7A13, DCAF4L1, C1orf167, KCNJ1, ESR2, DNPH1, ALPK2, CDC50A, RP1L1, LGSN, GBX1, PECAM1, DPAGT1, ENDOU, NSMAF, CCDC9B, C1QTNF2, SERPINA6, KRT3, MAS1, RNF217, HK3,
KIAA0319, GP1BB, KLRF1, PIGR, CLNK, PRR7, C10orf67, CLEC2A, ISM2, NRAP, DQX1, CDCP2, ZAP70, ANO3, CHMP4B, SASH3, ITGA11

Silenced gene: PCDHB3
